ALK KD MOUSE GSE53388 SAMPLE 2620
Mus musculus, KEA3, kinase perturbations GEO library

Content: genes that change after a single kinase is perturbed (GEO study)

Genes (227):
BC040756, B830004H01Rik, 4930413F20Rik, Wt1, A930011G23Rik, Rtp3, 5330431K02Rik, Grik1, A830010M09Rik, Sox8, 4921522P10Rik, C79685, GM10047, Gm13483, C78148, 9330159M07Rik, 5031426D15Rik, Lix1, Isl1, Gm3893, 4930589P08Rik, Ereg, D10Ertd43e, 4922502B01Rik, D4Ertd571e,
Lmo3, 4930573O21Rik, 3110037L02Rik, Nudt12os, 2700079J08Rik, Ano4, Adam34, Hao1, Gm17733, 4930556A12Rik, Vmn2r26, E330013P04Rik, Rpl7-ps8, 4933438K21Rik, Pate6, AU042410, Gm1971, AL023051, Eif1ad6, C86400, Fam216b, D15Ertd154e, Or1e36-ps1, 1700066C05Rik, D3Ertd547e,
Or4e1, Myl6b, 9230110F11Rik, Tex55, LOC624295, D8Ertd620e, LOC102633825, Galnt18, D7Ertd495e, Hoxc8, Pax1, Gstt1, 5930427L02Rik, Mir124a-1hg, Ugt2b36, C79743, GM11237, BC053393, Slc12a3, 9430081I23Rik, 4930571B16Rik, Nckap5, Gm20555, Vwc2l, Csprs,
6430598H11Rik, 1700049E17Rik2, Smr3a, Vmn2r49, Cyct, Gm12108, 3110009F21Rik, Slc45a1, Gzmd, Hoxd10, Cfap161, Ptcra, Marchf11, 5033404E19Rik, Slc7a9, D8Ertd28e, Gzmg, Zglp1, Speer4a2, 1700091H14Rik, 1700040G22Rik, C030014A21Rik, Fbxw14, Jchain, C79240,
Il10, U90926, Pramel26, 4731417B20Rik, 4933433M23Rik, Speer4b, Gzme, Gm1549, AA407107, Magea5, Mkx, Cplx3, Kctd16, AU021889, Zfp640, Slc23a4, Gm10700, 4930422I22Rik, Gabra5, 2600014E21Rik, 4930555F03Rik, Gzmf, C80060, Gm10375, Aknad1,
GM20213, D6Ertd47e, Timd7-ps, Foxq1, 2700078F05Rik, 2900009J06Rik, Cyp2c65, 4930442G10Rik, Svs3a, Scg5, 1700003I16Rik, Adamtsl2, Nhlh2, Mup7, 5730419F03Rik, Elfn1, C76472, Sowaha, Gm4787, Asb9, Gm6225, Cstdc1, 1700025K04Rik, Gzma, 9830004L10Rik,
4933406F09Rik, Gm4354, GM10114, Prol1, 5830477G23Rik, Speer8-ps1, Ankub1, LOC100505088, 4921522E08Rik, A230065C20Rik, AI132709, Nkapl, Vmn1r14, Cyp26a1, Gm15527, Or5d18, Gm10409, 9130414P19Rik, Gm10482, Ugt2b37, Sema4a, Hoxc13, C79017, AU022479, Pramel38,
D3Ertd162e, Rai2, Nanog, 1600022D10Rik, Zim3, Gzmb, Ppp1r2-ps7, D530014G21Rik, 2900092N22Rik, Chst1, AU022332, Rnf182, Fgf18, Catspere2, Bend7, D7Ertd661e, Apol11b, Gm10791, C77068, C79246, Slc5a4a, 1500002K03Rik, Sfrp2, 4933402C05Rik, C78760,
Smco2, AA517858, Celf5, D11Ertd506e, 2610317O13Rik, AU014876, Prl3b1, Gm5083, Gm7582, Gm11783, AY702103, 3010001F23Rik, C77137, Snord116, 1700010N08Rik, Epgn, Zfp600, Gm2192, 4930549O18Rik, Gm4632, Gm6556, Erich6, Mansc1, Or13c7b, Zfp352,
AU022229, 3930402G23Rik
